Gene list: AE-43-UJ94_0.1uM
Species: Homo sapiens
Database: Harmonizome dataset NIBR DRUG-seq U2OS MoA Box Gene Expression Profiles
Description: Dose=0.1uM (Novartis)
Set type: drug perturbation
Association: gene-drug perturbation associations by differential expression of gene following drug perturbation
Measurement: gene expression by RNA-seq

Increased expression (14):
TIMM8B APRT RPS28 LAMTOR5 RPS2 RPS11 PPDPF CORO1C LGALS1 POLR2F SERP1 THOC6 OAZ1 ANO9

Decreased expression (13):
GCN1 RPL10L RAB11FIP5 MYBBP1A HSF1 OCIAD1 MXRA8 KCNK5 TBC1D16 ZFP36L2 MAGED1 DNASE1L1 SOCS3
